# CPC019 VCAP 24H-BRD-K80094086-10.0

Organism: Homo sapiens
Source: Enrichr library LINCS L1000 Chem Pert
Set type: genes differentially expressed after treatment with a drug or compound
Resource: https://clue.io/

Up-regulated or higher (69):
- AASS (aminoadipate-semialdehyde synthase)
- ADCK2 (aarF domain containing kinase 2)
- AKT1 (AKT serine/threonine kinase 1)
- ALG12 (ALG12 alpha-1,6-mannosyltransferase)
- ALPG (alkaline phosphatase, germ cell)
- APIP (APAF1 interacting protein)
- APMAP (adipocyte plasma membrane associated protein)
- ASPN (asporin)
- ATRAID (all-trans retinoic acid induced differentiation factor)
- AURKA (aurora kinase A)
- BCAP29 (B cell receptor associated protein 29)
- BMP1 (bone morphogenetic protein 1)
- BTD (biotinidase)
- C1QA (complement C1q A chain)
- C1QB (complement C1q B chain)
- C5 (complement C5)
- CACNB2 (calcium voltage-gated channel auxiliary subunit beta 2)
- CAPN1 (calpain 1)
- CAPRIN1 (cell cycle associated protein 1)
- CASP6 (caspase 6)
- CCDC144A (coiled-coil domain containing 144A)
- CCKAR (cholecystokinin A receptor)
- CCR1 (C-C motif chemokine receptor 1)
- CD55 (CD55 molecule (Cromer blood group))
- CDK1 (cyclin dependent kinase 1)
- CDKN2D (cyclin dependent kinase inhibitor 2D)
- CEP85 (centrosomal protein 85)
- CES2 (carboxylesterase 2)
- CILP (cartilage intermediate layer protein)
- COCH (cochlin)
- CRB1 (crumbs cell polarity complex component 1)
- CRBN (cereblon)
- CREB1 (cAMP responsive element binding protein 1)
- CUL4A (cullin 4A)
- DEFB1 (defensin beta 1)
- DLGAP2 (DLG associated protein 2)
- DUOX2 (dual oxidase 2)
- DUT (deoxyuridine triphosphatase)
- ESYT1 (extended synaptotagmin 1)
- ETAA1 (ETAA1 activator of ATR kinase)
- EXT1 (exostosin glycosyltransferase 1)
- FGA (fibrinogen alpha chain)
- GOLGA1 (golgin A1)
- GPER1 (G protein-coupled estrogen receptor 1)
- GPRASP3 (G protein-coupled receptor associated sorting protein family member 3)
- HAUS5 (HAUS augmin like complex subunit 5)
- HESX1 (HESX homeobox 1)
- IL17RB (interleukin 17 receptor B)
- IQGAP1 (IQ motif containing GTPase activating protein 1)
- ITGB1BP2 (integrin subunit beta 1 binding protein 2)
- ITIH3 (inter-alpha-trypsin inhibitor heavy chain 3)
- KCTD14 (potassium channel tetramerization domain containing 14)
- LEPR (leptin receptor)
- MELK (maternal embryonic leucine zipper kinase)
- MEST (mesoderm specific transcript)
- NUBP2 (NUBP iron-sulfur cluster assembly factor 2, cytosolic)
- PIN1P1 (peptidylprolyl cis/trans isomerase, NIMA-interacting 1 pseudogene 1)
- PLS1 (plastin 1)
- PPP2R5B (protein phosphatase 2 regulatory subunit B'beta)
- PRKAR1A (protein kinase cAMP-dependent type I regulatory subunit alpha)
- SLC35F2 (solute carrier family 35 member F2)
- SNHG20 (small nucleolar RNA host gene 20)
- SORBS3 (sorbin and SH3 domain containing 3)
- SPAG7 (sperm associated antigen 7)
- SRCAP (Snf2 related CREBBP activator protein)
- WASHC3 (WASH complex subunit 3)
- WSB1 (WD repeat and SOCS box containing 1)
- ZC3H7B (zinc finger CCCH-type containing 7B)
- ZNF329 (zinc finger protein 329)

Down-regulated or lower (37):
COPB2, EXTL3, EED, NALF2, CTTN, NHLRC2, GART, EIF1, EML3, CDKN1A, ADAMTS6, CASP3, MBNL2, CSTF1, DCTN1, CDK2, FLJ13224, FKBP4, ATRN, SRC, CACFD1, NFE2L2, HMBS, SHB, HLA-DRA,
FZD7, CSPG5, CNOT4, PAK6, CHD9, CMA1, HRH3, SMNDC1, ADD1, HNRNPL, IGF2BP2, CROCC
